Organism: Homo sapiens
Source: Harmonizome dataset CMAP Signatures of Differentially Expressed Genes for Small Molecules
Set type: small molecule perturbation
Association: gene-small molecule associations by differential expression of gene following small molecule perturbation
Measurement: gene expression by microarray

Increased expression (100):
AMACR, MT2A, DRD2, RFTN1, PALM, MYL4, FAM30A, SMAD3, ETV5, MT1X, NEUROD1, AKAP13, RELN, LIME1, NR6A1, ANGPT1, HLA-DQB1, MIOS, PCSK7, STK11, RECQL5, SPRY4, SYNJ2, MT1HL1, IDUA,
ACTN2, EML3, LYL1, CD58, PURA, TRPC1, WAS, APBA3, EGR1, BMP10, OR2F1, PDLIM7, UBQLN4, BDKRB2, INHBE, RPH3A, ANKZF1, C2, NFKBIB, CCPG1, KCNK5, CEP295, PITX1, MT1E, IPO5,
C8orf44, PLAC4, ZNF609, KLHL22, SPARCL1, DNAJB5, ULBP2, MAFF, GTPBP1, CASP8, KCNS1, CD6, EEF2KMT, AKR1C1, MT1F, LAX1, HOMER3, MYC, RPS6KA2, B9D2, MYOF, ADAMTS12, SEC14L2, AMT, ZFP36L2,
RELB, SBNO1, RNF19B, ITPR1, PGGHG, SAFB, EGR3, VDR, NAV2, CTSF, IRF4, CD1A, FOXI1, HIP1, WDR59, URB1, ZFP64, AREG, MAPK11, EFNA3, CAMK2B, MT1H, FOXN3, HOXA10, PTHLH

Decreased expression (95):
- MMP2 (matrix metallopeptidase 2)
- ZFHX2 (zinc finger homeobox 2)
- PARP12 (poly(ADP-ribose) polymerase family member 12)
- PRRG2 (proline rich and Gla domain 2)
- ARID3B (AT-rich interaction domain 3B)
- PIK3C2B (phosphatidylinositol-4-phosphate 3-kinase catalytic subunit type 2 beta)
- AAAS (aladin WD repeat nucleoporin)
- MC1R (melanocortin 1 receptor)
- ENO2 (enolase 2)
- VAV3 (vav guanine nucleotide exchange factor 3)
- PLA2G4C (phospholipase A2 group IVC)
- PTDSS2 (phosphatidylserine synthase 2)
- SLC44A1 (solute carrier family 44 member 1)
- PRB3 (proline rich protein BstNI subfamily 3)
- LYPD1 (LY6/PLAUR domain containing 1)
- DNAJC28 (DnaJ heat shock protein family (Hsp40) member C28)
- H1-0 (H1.0 linker histone)
- ZNF324 (zinc finger protein 324)
- CFAP45 (cilia and flagella associated protein 45)
- ABI3BP (ABI family member 3 binding protein)
- NDE1 (nudE neurodevelopment protein 1)
- TMEM209 (transmembrane protein 209)
- CXADR (CXADR cell adhesion molecule)
- FLJ11710
- BRAF (B-Raf proto-oncogene, serine/threonine kinase)
- BTF3P11 (basic transcription factor 3 pseudogene 11)
- CDK3 (cyclin dependent kinase 3)
- PNPLA6 (patatin like domain 6, lysophospholipase)
- SMR3A (submaxillary gland androgen regulated protein 3A)
- ERN2 (endoplasmic reticulum to nucleus signaling 2)
- HYI (hydroxypyruvate isomerase (putative))
- INCENP (inner centromere protein)
- RUNDC3B (RUN domain containing 3B)
- FGF23 (fibroblast growth factor 23)
- SLC6A14 (solute carrier family 6 member 14)
- NLGN1 (neuroligin 1)
- ITGA3 (integrin subunit alpha 3)
- BMP4 (bone morphogenetic protein 4)
- OSMR (oncostatin M receptor)
- GPR176 (G protein-coupled receptor 176)
- PCDHGA10 (protocadherin gamma subfamily A, 10)
- ZNF10 (zinc finger protein 10)
- CLIC3 (CLIC family member 3)
- GLRA1 (glycine receptor alpha 1)
- SCAMP4 (secretory carrier membrane protein 4)
- CYP2R1 (cytochrome P450 family 2 subfamily R member 1)
- SCGB2A2 (secretoglobin family 2A member 2)
- BIRC7 (baculoviral IAP repeat containing 7)
- CUL9 (cullin 9)
- KDM8 (lysine demethylase 8 (putative))
- DENND2B (DENN domain containing 2B)
- ARRB1 (arrestin beta 1)
- FAM186A (family with sequence similarity 186 member A)
- ADAP2 (ArfGAP with dual PH domains 2)
- SERGEF (secretion regulating guanine nucleotide exchange factor)
- CBX8 (chromobox 8)
- TUBA3C (tubulin alpha 3c)
- KRT8P12 (keratin 8 pseudogene 12)
- WDR76 (WD repeat domain 76)
- H1-3 (H1.3 linker histone, cluster member)
- C19orf73 (chromosome 19 open reading frame 73)
- CLDN9 (claudin 9)
- ZBTB44 (zinc finger and BTB domain containing 44)
- KLF2 (KLF transcription factor 2)
- HCAR3 (hydroxycarboxylic acid receptor 3)
- PP14571
- FBXL7 (F-box and leucine rich repeat protein 7)
- TRABD (TraB domain containing)
- H3C2 (H3 clustered histone 2)
- LRRC49 (leucine rich repeat containing 49)
- ARHGEF17 (Rho guanine nucleotide exchange factor 17)
- VCPIP1 (valosin containing protein interacting protein 1)
- ALPK1 (alpha kinase 1)
- CACNA1H (calcium voltage-gated channel subunit alpha1 H)
- GABRB2 (gamma-aminobutyric acid type A receptor subunit beta2)
- RNF126P1 (ring finger protein 126 pseudogene 1)
- NKAIN1 (sodium/potassium transporting ATPase interacting 1)
- TMUB2 (transmembrane and ubiquitin like domain containing 2)
- TLR5 (toll like receptor 5)
- HNRNPA3P1 (heterogeneous nuclear ribonucleoprotein A3 pseudogene 1)
- URM1 (ubiquitin related modifier 1)
- ALOX12P2 (arachidonate 12-lipoxygenase pseudogene 2)
- HOXC10 (homeobox C10)
- TAB1 (TGF-beta activated kinase 1 (MAP3K7) binding protein 1)
- DOC2A (double C2 domain alpha)
- H4C3 (H4 clustered histone 3)
- PLEKHA6 (pleckstrin homology domain containing A6)
- RNF43 (ring finger protein 43)
- H4C6 (H4 clustered histone 6)
- SULT4A1 (sulfotransferase family 4A member 1)
- PDE12 (phosphodiesterase 12)
- GPR157 (G protein-coupled receptor 157)
- DAGLA (diacylglycerol lipase alpha)
- EFNA1 (ephrin A1)
- RFPL1S (RFPL1 antisense RNA 1)

Set: kaempferol-3579
